CPC006 MDST8 6H-BRD-K31342827-12.12
Homo sapiens, Enrichr library LINCS L1000 Chem Pert

Set type: genes differentially expressed after treatment with a drug or compound
Resource: https://clue.io/

Up-regulated or higher (57):
- ACSL5 (acyl-CoA synthetase long chain family member 5)
- ALDH7A1 (aldehyde dehydrogenase 7 family member A1)
- ANKRA2 (ankyrin repeat family A member 2)
- ANXA2P3 (annexin A2 pseudogene 3)
- APC2 (APC regulator of Wnt signaling pathway 2)
- APOA1 (apolipoprotein A1)
- ARL4C (ARF like GTPase 4C)
- ARL6IP1 (ARL6 interacting reticulophagy regulator 1)
- ATN1 (atrophin 1)
- ATP6AP2 (ATPase H+ transporting accessory protein 2)
- AZI2 (5-azacytidine induced 2)
- BCKDHB (branched chain keto acid dehydrogenase E1 subunit beta)
- BCLAF1 (BCL2 associated transcription factor 1)
- BEX4 (brain expressed X-linked 4)
- BTBD7 (BTB domain containing 7)
- CDC45 (cell division cycle 45)
- CEP57 (centrosomal protein 57)
- CLDN18 (claudin 18)
- DCUN1D4 (defective in cullin neddylation 1 domain containing 4)
- E2F1 (E2F transcription factor 1)
- EHBP1 (EH domain binding protein 1)
- EPS8 (EGFR pathway substrate 8, signaling adaptor)
- FAIM (Fas apoptotic inhibitory molecule)
- FAM131B (family with sequence similarity 131 member B)
- GADD45A (growth arrest and DNA damage inducible alpha)
- GNL3L (G protein nucleolar 3 like)
- GUF1 (GTP binding elongation factor GUF1)
- HAT1 (histone acetyltransferase 1)
- HOOK2 (hook microtubule tethering protein 2)
- IFNGR1 (interferon gamma receptor 1)
- IGFBP1 (insulin like growth factor binding protein 1)
- IRF5 (interferon regulatory factor 5)
- ITGBL1 (integrin subunit beta like 1)
- JMJD7 (jumonji domain containing 7)
- KCNJ12 (potassium inwardly rectifying channel subfamily J member 12)
- KRAS (KRas proto-oncogene, GTPase)
- LMX1B (LIM homeobox transcription factor 1 beta)
- NOS2 (nitric oxide synthase 2)
- NOTCH1 (notch receptor 1)
- NPBWR2 (neuropeptides B and W receptor 2)
- NR2E3 (nuclear receptor subfamily 2 group E member 3)
- NRP1 (neuropilin 1)
- P2RY2 (purinergic receptor P2Y2)
- PMP22 (peripheral myelin protein 22)
- PMS2P5 (PMS1 homolog 2, mismatch repair system component pseudogene 5)
- PSMB4 (proteasome 20S subunit beta 4)
- PVALB (parvalbumin)
- PVR (PVR cell adhesion molecule)
- RARB (retinoic acid receptor beta)
- RBCK1 (RANBP2-type and C3HC4-type zinc finger containing 1)
- RSU1 (Ras suppressor protein 1)
- SCYL3 (SCY1 like pseudokinase 3)
- TFPI (tissue factor pathway inhibitor)
- TIMELESS (timeless circadian regulator)
- WASHC3 (WASH complex subunit 3)
- ZWILCH (zwilch kinetochore protein)
- ZXDC (ZXD family zinc finger C)

Down-regulated or lower (69):
- ABCC6 (ATP binding cassette subfamily C member 6)
- ACOX1 (acyl-CoA oxidase 1)
- ACSF2 (acyl-CoA synthetase family member 2)
- AKIRIN2-AS1
- ARHGAP25 (Rho GTPase activating protein 25)
- ARHGAP6 (Rho GTPase activating protein 6)
- ARNT2 (aryl hydrocarbon receptor nuclear translocator 2)
- ASAP2 (ArfGAP with SH3 domain, ankyrin repeat and PH domain 2)
- ATF1 (activating transcription factor 1)
- ATP5MJ (ATP synthase membrane subunit j)
- ATP6V0A4 (ATPase H+ transporting V0 subunit a4)
- ATXN2L (ataxin 2 like)
- ATXN7L1 (ataxin 7 like 1)
- BABAM2 (BRISC and BRCA1 A complex member 2)
- BCAR3 (BCAR3 adaptor protein, NSP family member)
- BECN1 (beclin 1)
- BFSP1 (beaded filament structural protein 1)
- BMP10 (bone morphogenetic protein 10)
- C1orf35 (chromosome 1 open reading frame 35)
- CAMK2B (calcium/calmodulin dependent protein kinase II beta)
- CAPN10 (calpain 10)
- CAV1 (caveolin 1)
- CEP72 (centrosomal protein 72)
- CEP85 (centrosomal protein 85)
- CHD7 (chromodomain helicase DNA binding protein 7)
- CHRNA5 (cholinergic receptor nicotinic alpha 5 subunit)
- CKS2 (CDC28 protein kinase regulatory subunit 2)
- CLDN15 (claudin 15)
- CPSF6 (cleavage and polyadenylation specific factor 6)
- CTSD (cathepsin D)
- CUL9 (cullin 9)
- CYP1B1 (cytochrome P450 family 1 subfamily B member 1)
- DCUN1D4 (defective in cullin neddylation 1 domain containing 4)
- DHX38 (DEAH-box helicase 38)
- DIAPH1 (diaphanous related formin 1)
- EPM2A (EPM2A glucan phosphatase, laforin)
- FAM149B1 (family with sequence similarity 149 member B1)
- FOXF1 (forkhead box F1)
- FSD1 (fibronectin type III and SPRY domain containing 1)
- GCLC (glutamate-cysteine ligase catalytic subunit)
- GRIN1 (glutamate ionotropic receptor NMDA type subunit 1)
- HBB (hemoglobin subunit beta)
- HFE (homeostatic iron regulator)
- HNRNPH2 (heterogeneous nuclear ribonucleoprotein H2)
- HOXD10 (homeobox D10)
- ICMT (isoprenylcysteine carboxyl methyltransferase)
- IL1B (interleukin 1 beta)
- IL6ST (interleukin 6 cytokine family signal transducer)
- IREB2 (iron responsive element binding protein 2)
- KCNA2 (potassium voltage-gated channel subfamily A member 2)
- KIF2C (kinesin family member 2C)
- KRTAP9-9 (keratin associated protein 9-9)
- LARP1 (La ribonucleoprotein 1, translational regulator)
- MELK (maternal embryonic leucine zipper kinase)
- NUP62 (nucleoporin 62)
- PDE4DIP (phosphodiesterase 4D interacting protein)
- PGRMC1 (progesterone receptor membrane component 1)
- PRDX6 (peroxiredoxin 6)
- PUF60 (poly(U) binding splicing factor 60)
- RECK (reversion inducing cysteine rich protein with kazal motifs)
- RUVBL1 (RuvB like AAA ATPase 1)
- SPICE1 (spindle and centriole associated protein 1)
- TCEA2 (transcription elongation factor A2)
- VAT1 (vesicle amine transport 1)
- ZNF783 (zinc finger protein 783)
- ZNF787 (zinc finger protein 787)
- ZNHIT2 (zinc finger HIT-type containing 2)
- ZNHIT3 (zinc finger HIT-type containing 3)
- ZNHIT6 (zinc finger HIT-type containing 6)
